Gene list: CPC003 HA1E 6H-w-12, hydrochloride-10.0
Species: Homo sapiens
Database: Enrichr library LINCS L1000 Chem Pert
Set type: genes differentially expressed after treatment with a drug or compound
Resource: https://clue.io/

Up-regulated or higher (132):
- PSD4 (pleckstrin and Sec7 domain containing 4)
- C2CD5 (C2 calcium dependent domain containing 5)
- KCNMA1 (potassium calcium-activated channel subfamily M alpha 1)
- TRBV10-2 (T cell receptor beta variable 10-2)
- CDH3 (cadherin 3)
- PPP1CA (protein phosphatase 1 catalytic subunit alpha)
- ESR1 (estrogen receptor 1)
- ADCY9 (adenylate cyclase 9)
- BAG3 (BAG cochaperone 3)
- ST8SIA2 (ST8 alpha-N-acetyl-neuraminide alpha-2,8-sialyltransferase 2)
- CRYGB (crystallin gamma B)
- NCR1 (natural cytotoxicity triggering receptor 1)
- NFIB (nuclear factor I B)
- IGKC (immunoglobulin kappa constant)
- DUSP11 (dual specificity phosphatase 11)
- INO80B (INO80 complex subunit B)
- MOG (myelin oligodendrocyte glycoprotein)
- ZNF362 (zinc finger protein 362)
- OGT (O-linked N-acetylglucosamine (GlcNAc) transferase)
- IREB2 (iron responsive element binding protein 2)
- ZNF821 (zinc finger protein 821)
- OSBPL7 (oxysterol binding protein like 7)
- PTMA (prothymosin alpha)
- WSB1 (WD repeat and SOCS box containing 1)
- MTA1 (metastasis associated 1)
- IFNAR1 (interferon alpha and beta receptor subunit 1)
- IL16 (interleukin 16)
- INPP5B (inositol polyphosphate-5-phosphatase B)
- IGF1R (insulin like growth factor 1 receptor)
- PSMD10 (proteasome 26S subunit, non-ATPase 10)
- PPFIBP2 (PPFIB scaffold protein 2)
- LMO4 (LIM domain only 4)
- TG (thyroglobulin)
- PRDM2 (PR/SET domain 2)
- BRD3OS (BRD3 opposite strand)
- FOXO3 (forkhead box O3)
- TCF3 (transcription factor 3)
- COPS7B (COP9 signalosome subunit 7B)
- SPICE1 (spindle and centriole associated protein 1)
- ITPK1 (inositol-tetrakisphosphate 1-kinase)
- CLCNKB (chloride voltage-gated channel Kb)
- TPI1 (triosephosphate isomerase 1)
- IMPG1 (interphotoreceptor matrix proteoglycan 1)
- TJAP1 (tight junction associated protein 1)
- KCNK5 (potassium two pore domain channel subfamily K member 5)
- ACSF2 (acyl-CoA synthetase family member 2)
- PPIC (peptidylprolyl isomerase C)
- JMJD7 (jumonji domain containing 7)
- GPRASP3 (G protein-coupled receptor associated sorting protein family member 3)
- UBQLN2 (ubiquilin 2)
- CEP76 (centrosomal protein 76)
- TCF12 (transcription factor 12)
- NR4A1 (nuclear receptor subfamily 4 group A member 1)
- ZNF83 (zinc finger protein 83)
- PKP3 (plakophilin 3)
- L1CAM (L1 cell adhesion molecule)
- FERMT2 (FERM domain containing kindlin 2)
- INHBE (inhibin subunit beta E)
- KDELR2 (KDEL endoplasmic reticulum protein retention receptor 2)
- PRSS23 (serine protease 23)
- PDGFRA (platelet derived growth factor receptor alpha)
- ADARB1 (adenosine deaminase RNA specific B1)
- DPF2 (double PHD fingers 2)
- MEAK7 (MTOR associated protein MEAK7)
- ST8SIA3 (ST8 alpha-N-acetyl-neuraminide alpha-2,8-sialyltransferase 3)
- LHCGR (luteinizing hormone/choriogonadotropin receptor)
- IL6ST (interleukin 6 cytokine family signal transducer)
- SERPINA6 (serpin family A member 6)
- EPOR (erythropoietin receptor)
- MLEC (malectin)
- KLHL20 (kelch like family member 20)
- MFNG (MFNG O-fucosylpeptide 3-beta-N-acetylglucosaminyltransferase)
- OR10J1 (olfactory receptor family 10 subfamily J member 1)
- NR4A2 (nuclear receptor subfamily 4 group A member 2)
- ATP6V0E1 (ATPase H+ transporting V0 subunit e1)
- PPP1R7 (protein phosphatase 1 regulatory subunit 7)
- SEC63 (SEC63 protein translocation regulator)
- HUNK (hormonally up-regulated Neu-associated kinase)
- TANK (TRAF family member associated NFKB activator)
- IL12A (interleukin 12A)
- DNMT1 (DNA methyltransferase 1)
- ZCCHC24 (zinc finger CCHC-type containing 24)
- NRP1 (neuropilin 1)
- CYP2E1 (cytochrome P450 family 2 subfamily E member 1)
- INE1 (inactivation escape 1)
- KCNJ5 (potassium inwardly rectifying channel subfamily J member 5)
- KRT4 (keratin 4)
- CACNA1I (calcium voltage-gated channel subunit alpha1 I)
- ITGA4 (integrin subunit alpha 4)
- MPZL1 (myelin protein zero like 1)
- MVB12B (multivesicular body subunit 12B)
- ENDOU (endonuclease, poly(U) specific)
- TBC1D1 (TBC1 domain family member 1)
- CPD (carboxypeptidase D)
- PPP3R1 (protein phosphatase 3 regulatory subunit B, alpha)
- IFT81 (intraflagellar transport 81)
- HUS1 (HUS1 checkpoint clamp component)
- CAPG (capping actin protein, gelsolin like)
- P2RY13 (purinergic receptor P2Y13)
- CALY (calcyon neuron specific vesicular protein)
- PLCE1 (phospholipase C epsilon 1)
- MPP3 (MAGUK p55 scaffold protein 3)
- PRPF18 (pre-mRNA processing factor 18)
- PTN (pleiotrophin)
- UBR7 (ubiquitin protein ligase E3 component n-recognin 7)
- ARID4B (AT-rich interaction domain 4B)
- INTS9 (integrator complex subunit 9)
- COX7A2 (cytochrome c oxidase subunit 7A2)
- CPOX (coproporphyrinogen oxidase)
- PIP4K2A (phosphatidylinositol-5-phosphate 4-kinase type 2 alpha)
- ADCYAP1 (adenylate cyclase activating polypeptide 1)
- NPAS2 (neuronal PAS domain protein 2)
- HTR3A (5-hydroxytryptamine receptor 3A)
- PRNP (prion protein (Kanno blood group))
- IFT122 (intraflagellar transport 122)
- ARHGEF10 (Rho guanine nucleotide exchange factor 10)
- TAPBPL (TAP binding protein like)
- TRAPPC3 (trafficking protein particle complex subunit 3)
- ITCH (itchy E3 ubiquitin protein ligase)
- POLR2I (RNA polymerase II subunit I)
- PPIA (peptidylprolyl isomerase A)
- CD4 (CD4 molecule)
- POU4F3 (POU class 4 homeobox 3)
- TXNRD1 (thioredoxin reductase 1)
- TGM2 (transglutaminase 2)
- ZNF329 (zinc finger protein 329)
- PLPBP (pyridoxal phosphate binding protein)
- SIGLEC8 (sialic acid binding Ig like lectin 8)
- ITPR1 (inositol 1,4,5-trisphosphate receptor type 1)
- WFDC8 (WAP four-disulfide core domain 8)
- SYNRG (synergin gamma)
- PLXNB2 (plexin B2)

Down-regulated or lower (86):
- ADSS2 (adenylosuccinate synthase 2)
- CCDC81 (coiled-coil domain containing 81)
- LYN (LYN proto-oncogene, Src family tyrosine kinase)
- CHIC2 (cysteine rich hydrophobic domain 2)
- ARHGAP15 (Rho GTPase activating protein 15)
- COMT (catechol-O-methyltransferase)
- SLC25A16 (solute carrier family 25 member 16)
- SGCB (sarcoglycan beta)
- SDHB (succinate dehydrogenase complex iron sulfur subunit B)
- REX1BD (required for excision 1-B domain containing)
- RAI14 (retinoic acid induced 14)
- DOK4 (docking protein 4)
- CELSR3 (cadherin EGF LAG seven-pass G-type receptor 3)
- BCLAF1 (BCL2 associated transcription factor 1)
- DDR1 (discoidin domain receptor tyrosine kinase 1)
- RFC2 (replication factor C subunit 2)
- ADRB3 (adrenoceptor beta 3)
- BNC1 (basonuclin zinc finger protein 1)
- GH1 (growth hormone 1)
- ACTL8 (actin like 8)
- AP3S2 (adaptor related protein complex 3 subunit sigma 2)
- LYRM1 (LYR motif containing 1)
- BCR (BCR activator of RhoGEF and GTPase)
- NIPSNAP1 (nipsnap homolog 1)
- ACYP2 (acylphosphatase 2)
- ZNHIT2 (zinc finger HIT-type containing 2)
- GORASP2 (golgi reassembly stacking protein 2)
- DNAJC2 (DnaJ heat shock protein family (Hsp40) member C2)
- ATP2C1 (ATPase secretory pathway Ca2+ transporting 1)
- CHRNB3 (cholinergic receptor nicotinic beta 3 subunit)
- KDELR2 (KDEL endoplasmic reticulum protein retention receptor 2)
- CORIN (corin, serine peptidase)
- EHD1 (EH domain containing 1)
- CA12 (carbonic anhydrase 12)
- PLEKHJ1 (pleckstrin homology domain containing J1)
- CIB2 (calcium and integrin binding family member 2)
- CPS1-IT1 (CPS1 intronic transcript 1)
- GLP2R (glucagon like peptide 2 receptor)
- CENPM (centromere protein M)
- GOLPH3 (golgi phosphoprotein 3)
- SLC37A4 (solute carrier family 37 member 4)
- LIPC (lipase C, hepatic type)
- CPS1 (carbamoyl-phosphate synthase 1)
- SLC35F6 (solute carrier family 35 member F6)
- TNK2 (tyrosine kinase non receptor 2)
- NCK2 (NCK adaptor protein 2)
- TMED10 (transmembrane p24 trafficking protein 10)
- CTNND1 (catenin delta 1)
- CREBBP (CREB binding lysine acetyltransferase)
- CASP2 (caspase 2)
- ATF7IP (activating transcription factor 7 interacting protein)
- GM2A (ganglioside GM2 activator)
- DOCK2 (dedicator of cytokinesis 2)
- CCL5 (C-C motif chemokine ligand 5)
- ABCD1 (ATP binding cassette subfamily D member 1)
- CDK16 (cyclin dependent kinase 16)
- CSNK1G1 (casein kinase 1 gamma 1)
- DEPDC5 (DEP domain containing 5, GATOR1 subcomplex subunit)
- EHMT1 (euchromatic histone lysine methyltransferase 1)
- EPB41L2 (erythrocyte membrane protein band 4.1 like 2)
- ACTL7B (actin like 7B)
- ABCF3 (ATP binding cassette subfamily F member 3)
- CHRNG (cholinergic receptor nicotinic gamma subunit)
- CSH1 (chorionic somatomammotropin hormone 1)
- RFNG (RFNG O-fucosylpeptide 3-beta-N-acetylglucosaminyltransferase)
- CEP85 (centrosomal protein 85)
- ATP4A (ATPase H+/K+ transporting subunit alpha)
- LOC644450
- BRD4 (bromodomain containing 4)
- DNAAF2 (dynein axonemal assembly factor 2)
- DUSP10 (dual specificity phosphatase 10)
- EIF1AX (eukaryotic translation initiation factor 1A X-linked)
- ZNF783 (zinc finger protein 783)
- CSTF1 (cleavage stimulation factor subunit 1)
- RRN3 (RNA polymerase I transcription factor RRN3)
- B4GALT7 (beta-1,4-galactosyltransferase 7)
- AQP1 (aquaporin 1 (Colton blood group))
- BEND5 (BEN domain containing 5)
- ADCY2 (adenylate cyclase 2)
- CPSF1 (cleavage and polyadenylation specific factor 1)
- GZMA (granzyme A)
- BTC (betacellulin)
- GOLGB1 (golgin B1)
- CACNB1 (calcium voltage-gated channel auxiliary subunit beta 1)
- BMP2K (BMP2 inducible kinase)
- CLXN (calaxin)
